Organism: Homo sapiens
Source: Enrichr library LINCS L1000 Chem Pert
Set type: genes differentially expressed after treatment with a drug or compound
Resource: https://clue.io/

Up-regulated or higher (122):
- CORT (cortistatin)
- EPOR (erythropoietin receptor)
- ATXN2L (ataxin 2 like)
- ATP2B1 (ATPase plasma membrane Ca2+ transporting 1)
- CDH3 (cadherin 3)
- ASPN (asporin)
- CCDC81 (coiled-coil domain containing 81)
- COPS7A (COP9 signalosome subunit 7A)
- CCL25 (C-C motif chemokine ligand 25)
- TCF12 (transcription factor 12)
- CA14 (carbonic anhydrase 14)
- SNCA (synuclein alpha)
- PAX8 (paired box 8)
- ASRGL1 (asparaginase and isoaspartyl peptidase 1)
- ATF5 (activating transcription factor 5)
- SSBP2 (single stranded DNA binding protein 2)
- RASGRF1 (Ras protein specific guanine nucleotide releasing factor 1)
- ABCF2 (ATP binding cassette subfamily F member 2)
- RAB11B (RAB11B, member RAS oncogene family)
- CYP51A1 (cytochrome P450 family 51 subfamily A member 1)
- RETSAT (retinol saturase)
- PTPN22 (protein tyrosine phosphatase non-receptor type 22)
- ATP1A1 (ATPase Na+/K+ transporting subunit alpha 1)
- NPC1 (NPC intracellular cholesterol transporter 1)
- HLA-C (major histocompatibility complex, class I, C)
- MAIP1 (matrix AAA peptidase interacting protein 1)
- GATA3 (GATA binding protein 3)
- PTK2B (protein tyrosine kinase 2 beta)
- ZNF132 (zinc finger protein 132)
- RINT1 (RAD50 interactor 1)
- BTF3P11 (basic transcription factor 3 pseudogene 11)
- GFAP (glial fibrillary acidic protein)
- PTBP2 (polypyrimidine tract binding protein 2)
- KIF5C (kinesin family member 5C)
- HCG4 (HLA complex group 4)
- HNRNPA3 (heterogeneous nuclear ribonucleoprotein A3)
- ARHGDIA (Rho GDP dissociation inhibitor alpha)
- PPP1R3A (protein phosphatase 1 regulatory subunit 3A)
- EHD1 (EH domain containing 1)
- C1orf35 (chromosome 1 open reading frame 35)
- CAP2 (cyclase associated actin cytoskeleton regulatory protein 2)
- CD4 (CD4 molecule)
- GRIK1 (glutamate ionotropic receptor kainate type subunit 1)
- BTBD3 (BTB domain containing 3)
- IKZF1 (IKAROS family zinc finger 1)
- DICER1 (dicer 1, ribonuclease III)
- CSHL1 (chorionic somatomammotropin hormone like 1)
- B9D2 (B9 domain containing 2)
- AP3S2 (adaptor related protein complex 3 subunit sigma 2)
- GPATCH1 (G-patch domain containing 1)
- ENTREP3 (endosomal transmembrane epsin interactor 3)
- RAB27A (RAB27A, member RAS oncogene family)
- BMP10 (bone morphogenetic protein 10)
- AVP (arginine vasopressin)
- ERG (ETS transcription factor ERG)
- CORIN (corin, serine peptidase)
- HSD17B11 (hydroxysteroid 17-beta dehydrogenase 11)
- DECR2 (2,4-dienoyl-CoA reductase 2)
- NRCAM (neuronal cell adhesion molecule)
- DKK3 (dickkopf Wnt signaling pathway inhibitor 3)
- HDAC6 (histone deacetylase 6)
- GNAI2 (G protein subunit alpha i2)
- BAP1 (BRCA1 associated deubiquitinase 1)
- KCNJ9 (potassium inwardly rectifying channel subfamily J member 9)
- GPC4 (glypican 4)
- DBH (dopamine beta-hydroxylase)
- CD40 (CD40 molecule)
- ATPAF2 (ATP synthase mitochondrial F1 complex assembly factor 2)
- KLK10 (kallikrein related peptidase 10)
- ARRB2 (arrestin beta 2)
- CCNF (cyclin F)
- APBA1 (amyloid beta precursor protein binding family A member 1)
- AP1S1 (adaptor related protein complex 1 subunit sigma 1)
- CBLL1 (Cbl proto-oncogene like 1)
- CGREF1 (cell growth regulator with EF-hand domain 1)
- DENR (density regulated re-initiation and release factor)
- KRT4 (keratin 4)
- CMC2 (C-X9-C motif containing 2)
- NPY4R (neuropeptide Y receptor Y4)
- UBQLN2 (ubiquilin 2)
- BCLAF1 (BCL2 associated transcription factor 1)
- C2CD5 (C2 calcium dependent domain containing 5)
- ADCY2 (adenylate cyclase 2)
- ATP6V0C (ATPase H+ transporting V0 subunit c)
- MTMR7 (myotubularin related protein 7)
- CCKBR (cholecystokinin B receptor)
- SLC14A2 (solute carrier family 14 member 2)
- BCL2L14 (BCL2 like 14)
- CDADC1 (cytidine and dCMP deaminase domain containing 1)
- XK (X-linked Kx blood group antigen, Kell and VPS13A binding protein)
- GZMH (granzyme H)
- ISG20 (interferon stimulated exonuclease gene 20)
- FPGS (folylpolyglutamate synthase)
- C11orf71 (chromosome 11 open reading frame 71)
- NUP98 (nucleoporin 98 and 96 precursor)
- NTS (neurotensin)
- AKAP9 (A-kinase anchoring protein 9)
- AP3D1 (adaptor related protein complex 3 subunit delta 1)
- JUN (Jun proto-oncogene, AP-1 transcription factor subunit)
- DMWD (DM1 locus, WD repeat containing)
- CDC14B (cell division cycle 14B)
- ANK2 (ankyrin 2)
- CCDC91 (coiled-coil domain containing 91)
- ADH5 (alcohol dehydrogenase 5 (class III), chi polypeptide)
- CLDN15 (claudin 15)
- CH25H (cholesterol 25-hydroxylase)
- GYS1 (glycogen synthase 1)
- EIF3M (eukaryotic translation initiation factor 3 subunit M)
- FCGR2A (Fc gamma receptor IIa)
- DRD1 (dopamine receptor D1)
- BIRC2 (baculoviral IAP repeat containing 2)
- PRCP (prolylcarboxypeptidase)
- TNFRSF11B (TNF receptor superfamily member 11b)
- ARIH1 (ariadne RBR E3 ubiquitin protein ligase 1)
- FBXL12 (F-box and leucine rich repeat protein 12)
- VWA7 (von Willebrand factor A domain containing 7)
- BCL10 (BCL10 immune signaling adaptor)
- IKBKE (inhibitor of nuclear factor kappa B kinase subunit epsilon)
- BCKDK (branched chain keto acid dehydrogenase kinase)
- CPN2 (carboxypeptidase N subunit 2)
- ACOX1 (acyl-CoA oxidase 1)
- BLVRA (biliverdin reductase A)

Down-regulated or lower (78):
ALOX5, RREB1, ZNF329, TEAD3, MPP3, EIF4EBP1, TBC1D1, CFAP68, CUL4B, EGFL6, CTAG2, CD164, EXOSC4, CD4, COPS8, ZSCAN2, ITSN1, APOA1, ABCD3, ARID4B, CLEC7A, GYG2, ADCK2, EFNA4, IGFALS,
OR2W1, DSN1, PPWD1, TIMM9, CUL9, ELF4, YRDC, CYP4F11, IGF2R, KCNK7, SMYD3, HTR3A, FLAD1, ATP5MJ, ARHGAP1, NUP214, CHD3, DPH5, AMDHD2, ANXA11, HNRNPH2, DTL, HLA-DRA, APPBP2, EID1,
CAPZA2, APLNR, ZSWIM1, APMAP, ELK4, CHL1, ITCH, C22orf31, HSPA13, EIF5A, CDC16, KPNA6, PIN1, MMP2, CDC14B, PWP1, ENPP1, ANKRA2, ANK1, CDC42BPA, ACTL7A, ARSD, DSP, TBX10, OGT,
COPS7B, FKBP4, PHC1

Set: CPC006 NCIH2073 6H-akt inhibitor iv-10.0
